Set: Trimetrexate_NCI-H460
Species: Homo sapiens
Database: Harmonizome dataset Tahoe Therapeutics Tahoe 100M Perturbation Atlas
Description: Trimetrexate perturbation in NCI-H460 cell line (Tahoe Therapeutics)
Set type: drug perturbation
Association: gene-drug perturbation associations by differential expression of gene following drug perturbation
Measurement: gene expression by RNA-seq

Increased expression (100):
- RPS6 (ribosomal protein S6)
- PDLIM5 (PDZ and LIM domain 5)
- RPS12 (ribosomal protein S12)
- KYNU (kynureninase)
- DST (dystonin)
- GBE1 (1,4-alpha-glucan branching enzyme 1)
- ATP2B1 (ATPase plasma membrane Ca2+ transporting 1)
- ZSWIM6 (zinc finger SWIM-type containing 6)
- COL8A1 (collagen type VIII alpha 1 chain)
- FMNL2 (formin like 2)
- VCL (vinculin)
- COL4A6 (collagen type IV alpha 6 chain)
- HSP90AA1 (heat shock protein 90 alpha family class A member 1)
- TRIO (trio Rho guanine nucleotide exchange factor)
- HERC4 (HECT and RLD domain containing E3 ubiquitin protein ligase 4)
- AKAP13 (A-kinase anchoring protein 13)
- FNDC3B (fibronectin type III domain containing 3B)
- BASP1 (brain abundant membrane attached signal protein 1)
- RPS2 (ribosomal protein S2)
- SMOC1 (SPARC related modular calcium binding 1)
- RPS8 (ribosomal protein S8)
- RPL26 (ribosomal protein L26)
- RPS17 (ribosomal protein S17)
- PTEN (phosphatase and tensin homolog)
- SH3KBP1 (SH3 domain containing kinase binding protein 1)
- TMSB10 (thymosin beta 10)
- VMP1 (vacuole membrane protein 1)
- FNDC3A (fibronectin type III domain containing 3A)
- RPS19 (ribosomal protein S19)
- INTS6 (integrator complex subunit 6)
- RPL9 (ribosomal protein L9)
- RPL37A (ribosomal protein L37a)
- CTBP2 (C-terminal binding protein 2)
- ZEB2 (zinc finger E-box binding homeobox 2)
- TBC1D8 (TBC1 domain family member 8)
- CTSC (cathepsin C)
- CTIF (cap binding complex dependent translation initiation factor)
- DNER (delta/notch like EGF repeat containing)
- MYOF (myoferlin)
- HNRNPA2B1 (heterogeneous nuclear ribonucleoprotein A2/B1)
- ASH1L (ASH1 like histone lysine methyltransferase)
- RAD51B (RAD51 paralog B)
- RGS2 (regulator of G protein signaling 2)
- SMAD2 (SMAD family member 2)
- GLCCI1 (glucocorticoid induced 1)
- RPS21 (ribosomal protein S21)
- DCBLD2 (discoidin, CUB and LCCL domain containing 2)
- BMP6 (bone morphogenetic protein 6)
- ESYT2 (extended synaptotagmin 2)
- ATP1B3 (ATPase Na+/K+ transporting subunit beta 3)
- POTEF (POTE ankyrin domain family member F)
- PCBP2 (poly(rC) binding protein 2)
- GPHN (gephyrin)
- IRS2 (insulin receptor substrate 2)
- TOP1 (DNA topoisomerase I)
- CBX3 (chromobox 3)
- ASTN2 (astrotactin 2)
- MBD5 (methyl-CpG binding domain protein 5)
- PUM2 (pumilio RNA binding family member 2)
- RACK1 (receptor for activated C kinase 1)
- CRIM1 (cysteine rich transmembrane BMP regulator 1)
- SRGAP1 (SLIT-ROBO Rho GTPase activating protein 1)
- EPHA4 (EPH receptor A4)
- SAMD4A (sterile alpha motif domain containing 4A)
- MCTP1 (multiple C2 and transmembrane domain containing 1)
- NAP1L1 (nucleosome assembly protein 1 like 1)
- NT5C2 (5'-nucleotidase, cytosolic II)
- ARHGAP5 (Rho GTPase activating protein 5)
- BIRC6 (baculoviral IAP repeat containing 6)
- OGDH (oxoglutarate dehydrogenase)
- ATXN1 (ataxin 1)
- EIF3A (eukaryotic translation initiation factor 3 subunit A)
- RPS14 (ribosomal protein S14)
- MSN (moesin)
- TGFBR1 (transforming growth factor beta receptor 1)
- ARIH1 (ariadne RBR E3 ubiquitin protein ligase 1)
- USP9X (ubiquitin specific peptidase 9 X-linked)
- SLF1 (SMC5/6 complex localization factor 1)
- NCOR2 (nuclear receptor corepressor 2)
- LAMA5 (laminin subunit alpha 5)
- ACTR3 (actin related protein 3)
- MMAB (metabolism of cobalamin associated B)
- CNOT1 (CCR4-NOT transcription complex subunit 1)
- SYNE2 (spectrin repeat containing nuclear envelope protein 2)
- CXCL8 (C-X-C motif chemokine ligand 8)
- COL4A5 (collagen type IV alpha 5 chain)
- ZNF638 (zinc finger protein 638)
- CHD1 (chromodomain helicase DNA binding protein 1)
- MYO10 (myosin X)
- COPA (coat protein complex I subunit alpha)
- RPS26 (ribosomal protein S26)
- MBNL1 (muscleblind like splicing regulator 1)
- PUM1 (pumilio RNA binding family member 1)
- CAMTA1 (calmodulin binding transcription activator 1)
- RASAL2 (RAS protein activator like 2)
- RPL37 (ribosomal protein L37)
- USP53 (ubiquitin specific peptidase 53)
- CHSY3 (chondroitin sulfate synthase 3)
- SFPQ (splicing factor proline and glutamine rich)
- ATP13A3 (ATPase 13A3)

Decreased expression (100):
FN1, NAMPT, ZC3HAV1, IGFBP3, GAPDH, CDH11, TBXT, HSP90B1, HLA-B, PDE4D, PGK1, SMYD3, WARS1, TFPI2, SLC7A2, TMX4, TGFBI, PABPC1, CANX, SLC39A8, TM4SF1, OSMR, RBMS3, SPOCK1, ANXA2,
PLCB1, PTPN12, PYGL, VIM, ZMYND8, AHNAK, NCOA7, FOXC1, NCKAP5, SLC7A11, CD55, RIGI, CYP1B1, ERO1A, ELL2, ADGRD1, PRSS23, GDA, STC1, ZBTB20, IFIT3, CTSL, PJA2, S100A10, KPNB1,
PTGR1, LDHA, SLC16A6, TPM4, SEMA3D, ZBTB38, PTMA, KIAA0825, GNS, CSGALNACT1, RAB3B, CCL5, PCDH15, NT5E, CTNND2, PLOD2, SOD2, DDX60, RPH3AL, LMAN1, CRLF2, TXNRD1, GCC2, VDAC1, SERPINE2,
WDR45B, ANK3, AFF4, KDM5B, TLK1, IL6, SCN3A, KHDRBS1, ESM1, CHL1, PARP4, ADD3, UNC5D, RPS16, ROCK2, PRKRIP1, DPYD, EFNA5, QPCT, ITGA2, MSANTD3, BLTP2, NDRG1, CALR, CACNA2D3
